GSE169571 5 V 4 DEXAMETHASONE MOUSE
Mus musculus, Enrichr library RummaGEO DrugPerturbations 2025

Study: GSE169571
Set type: genes differentially expressed after treatment with a drug or compound
Resource: https://rummageo.com/

Up-regulated or higher (1457):
6430548M08Rik, A4galt, Abca5, Abcb7, Abcc4, Abcg2, Abhd15, Abhd2, Ablim1, Abr, Abra, Acad11, Acap2, Ace, Acer2, Ache, Ackr3, Acss3, Actb, Actl7a, Acvr1b, Acvrl1, Adam11, Adam12, Adamts12,
Adamts14, Adamts15, Adamts2, Adamts3, Adamts9, Adamtsl2, Adamtsl4, Adap2, Adarb1, Adcy5, Adcy6, Adgrf3, Adgrg1, Adgrg2, Adgrg6, Adgrl4, Adm, Adora2b, Adpgk, Adprs, Adrb2, Adsl, Adss1, Aff1, Aff2,
Afg1l, Afg2a, Afmid, Agap2, Agfg2, Agk, Agmo, Agt, Ahdc1, Ahi1, Ahnak, Aimp2, Aire, Ak1, Ak4, Akap6, Aldh1l1, Alkal2, Ammecr1l, Ampd1, Ampd3, Anapc1, Angpt4, Angptl2, Angptl4,
Ank2, Ankef1, Ankrd13a, Ankrd23, Ankrd9, Anks1, Ano6, Anp32e, Aoc2, Ap2a1, Ap4b1, Apbb3, Aph1b, Aplp2, Apobec2, Apold1, App, Appbp2, Aqp1, Aqp11, Arfgap3, Arhgap25, Arhgap26, Arhgap27, Arhgap39,
Arhgap42, Arhgef26, Arhgef3, Arhgef37, Arl4a, Arl4d, Armc2, Armcx3, Armh4, Arrdc3, Arsj, Asah2, Asap1, Asb16, Asb18, Atosa, Atp10a, Atp1a1, Atp1b2, Atp2b3, Atp6ap1, Atp6v0a1, Atp8a1, Atp8a2, Atrnl1,
Rad54l, Atxn1, Atxn7l1, Auh, Avpr1a, B3gat2, B4galt1, B4galt2, B4galt4, Baiap2, Banp, Bbof1, Bbs1, Bcap29, Bcas3, Bcat1, Bcl2l1, Bcl2l15, Bco1, Best3, Bgn, Blmh, Bltp3b, Bmp4, Bmp6,
Bmper, Brwd1, Btbd1, Btbd3, Btbd8, Btg2, Btla, C1qtnf3, C1qtnf6, C2cd4c, Ca4, Ca5b, Ca9, Cabyr, Cacnb1, Cadm3, Calu, Camk2a, Camk2d, Camk2g, Camsap2, Camta1, Cap2, Capn1, Capn2,
Capn9, Capzb, Card11, Carmil1, Carnmt1, Casq1, Cast, Castor1, Catsper4, Cbl, Cblb, Ccbe1, Ccdc141, Ccdc167, Ccdc28a, Ccdc28b, Ccdc57, Ccdc71l, Ccdc88a, Ccdc92, Ccdc93, Ccl19, CCL21, Ccn2, Ccndbp1,
Ccnf, Ccnjl, Ccnl1, Ccny, Ccsap, Cd14, Cd244a, Cd28, Cd33, Cd3e, Cd55, Cd74, Cd80, Cd84, Cd99l2, Cdc14a, Cdc37, Cdc37l1, Cdc42ep2, Cdc5l, Cdc7, Cdh11, Cdh13, Cdh19, Cdh4,
Cdhr3, Cdk14, Cdk17, Cdk6, Cdkn1c, Cenpi, Cenpq, Cenpt, Cep104, Cep290, Cep295nl, Cers6, Cetn2, Cfap100, Cfap36, Cfap54, Cfap74, Cfb, Cfi, Cftr, Cgnl1, Chd1l, Chdh, Chka, Chmp4c,
Chn1, Chn2, Chodl, Chpf, Chrd, Chrna5, Chst15, Chst3, Cibar2, Cidec, Cimap1d, Cimap3, Ckap4, Cldn10, Clec11a, Clec16a, Clec4e, Clic4, Clic6, Clu, Clvs1, Cmss1, Cnga3, Cnksr3, Cnn3,
Cnnm4, Cnrip1, Cobl, Cog5, Col11a1, Col12a1, Col14a1, Col15a1, Col16a1, Col18a1, Col1a1, Col1a2, Col24a1, Col3a1, Col4a1, Col4a2, Col4a5, Col5a1, Col5a2, Col6a1, Col6a2, Col6a3, Col6a5, Col6a6, Colec12,
Coro2a, Coro2b, Cp, Cpe, Cpne2, Cpped1, Cpxm1, Crb2, Crip3, Crispld2, Crlf1, Crybg1, Cryl1, Csad, Csde1, Csf1r, Csk, Csrnp1, Ctdspl, Ctif, Ctnna3, Ctnnal1, Ctsk, Cttnbp2nl, Cxcl14,
Cyb561, Cyp1a1, Cyp1b1, Cyp2r1, CYP4F22, Cyria, Cyrib, Cyth1, Cytip, Cyth3, D5Ertd579e, Daam1, Dab2ip, Dapk1, Dcbld2, Dclre1b, Dctn1, Dctn4, Dcun1d3, Ddit4, Def8, Dennd1b, Dennd3, Dennd4a, Deptor, Dgka,
Dgkh, Dhcr24, Dhx9, Dio2, Dip2b, Dkk2, Dmpk, Dmtf1, Dmxl2, Dnaaf19, Dnah10, Dnah3, Dnaja4, Dnajb13, Dnajb4, Dnajc11, Dnajc27, Dnal1, Dnase2b, Dnm1l, Doc2b, Dock8, Dock9, Dok5, Dok7,
Dpep1, Dpf3, Dpp6, Dpt, Dpysl5, Dse, Duox1, Dusp1, Dusp15, Dusp16, Dusp18, Dusp3, E2f2, Edn1, Eeig2, Efcab11, Efcab6, Efemp1, Egf, Egflam, Egfr, Egr2, Eif2ak4, Eif4e3, Ell2,
Elmo1, Elovl5, Emc1, Emid1, Eml1, Enc1, Engase, Enpp6, Entpd5, Entrep1, Epb41, Epdr1, Ephb1, Ercc1, Ercc5, Errfi1, Esam, Esco2, Esr1, Esyt2, Etv5, Eva1c, Exoc3, Exoc4, Exoc6b,
Extl3, Ezr, F2r, Faap100, Fam107a, Fam110b, Fam117b, Fam131a, Fam161b, Fam163b, Fam171a1, Fam98b, Fas, Fat3, Fbh1, Fbln7, Fbxl16, Fbxo28, Fbxo7, Fez2, Fgf1, Fgf10, Fgf12, Fgf6, Fgfr2,
Fgfr3, Fgl2, Fhip2a, Fhl5, Fhod3, Fkbp14, Fkbp7, Flt1, Fmnl2, Fn1, Fnbp1l, Fndc3b, Fnip2, Fos, Fosl2, Foxf1, Foxn3, Foxo1, Foxo3, Foxo6, Foxred2, Frat2, Frmd4a, Frmd4b, Fry,
Fscn2, Fsd1l, Fst, Fxr1, Fyb2, Fzd1, Fzd5, Fzd8, Gabrg3, Gadd45b, Gadd45g, Galns, Galnt10, Galnt11, Galnt16, Galnt6, Ganc, Gapvd1, Gca, Gcnt1, Gcsam, Gdf6, Gfpt1, Ggt5, Ggta1,
Gin1, Gli3, Glmn, Glrx, Glul, Gmnn, Gnat3, Gng7, Gnl2, Gnl3l, Golga7b, Gpc3, Gper1, Gpihbp1, Gpld1, Gpm6b, Gpr146, Gpr150, Gpr153, Gpr157, Gpr17, Gpr18, Gpr3, Gpr31, Gpr65,
Gpr88, Gprasp3, Gprc5a, Gramd1b, Gramd2a, Grb14, Grb2, Greb1, Greb1l, Gria3, Grin1, Grk2, Gtf3c1, Gys1, H6pd, Hacd2, Hapln2, Has2, Havcr2, Hbegf, Hcls1, Hdac4, Hdhd2, Hdc, Hecw2,
Helz2, Heph, Herc2, Hif1an, Hif3a, Hipk1, Hipk4, Hivep2, HLA-DQA1, Hlcs, Hmgcr, Hmgn2, Hoga1, Hps4, Hps5, Hrc, Hrh1, Hs3st4, Hsd11b1, Hspa2, Hspa5, Htr2a, Htr4, Hunk, Ica1l,
Icosl, Idh3a, Idh3b, Ido1, Ier5, Ifngr1, Ift122, Ift88, Igdcc3, Igdcc4, Il11ra1, Il12rb2, Il15ra, Il18rap, Il1r1, Il1r2, Il1rl1, Il1rl2, Il34, Il4ra, Il6ra, Inf2, Insrr, Ints10, Intu,
Ip6k2, Ip6k3, Ipo11, Ipo9, Iqgap2, Irak2, Irak3, Irf2bp2, Irf4, Irx2, Isg20, Islr2, Ism1, Itga3, Itga5, Itga9, Itgam, Itgav, Itgb6, Itih5, Itm2a, Itpr2, Itpripl1, Jak1, Jaml,
Jazf1, Jcad, Jmjd1c, Kank1, Katnal2, Kbtbd11, Kcna5, Kcnab3, Kcnb1, Kcnc1, Kcnc4, Kcnd3, Kcne3, Kcne4, Kcng3, Kcng4, Kcnh1, Kcnip3, Kcnj12, Kcnk13, Kcnk2, Kcnk4, Kcnma1, Kcnt1, Kcnt2,
Kcnv2, Kctd12, Kdm4a, KIAA0040, KIAA0930, KIAA1549L, Kif11, Kifap3, Klf15, Klhdc1, Klhdc10, Klhl2, Klhl23, Klhl29, Klhl41, Klhl9, Mafa, Klrg2, Krt18, Krt222, Kyat1, Lamb1, Lamc1, Lamc2, Lamc3,
Lancl3, Layn, Ldb3, Ldhd, Ldlr, Lgals3bp, Lhb, Lifr, Limk1, Limk2, Lims2, Lipa, Lipg, Lmbr1, Lmbrd2, Lmln, Lnpk, Lnx1, Lnx2, Lonrf2, Lox, Loxl3, Lpin2, Lpin3, Lrch1,
Lrig1, Lrp11, Lrp2bp, Lrp5, Lrp6, Lrrc49, Lrrc52, Lrrc58, Lrrc8b, Lrrc8c, Lrrfip1, Lrrtm3, Lrtm2, Lsamp, Lsm11, Lsmem1, Ltbp3, Lum, Lvrn, Ly86, Lyrm1, Lyve1, M1ap, Mafb, Maff,
Mafk, Magix, Magt1, Mall, Man2a1, Map2k3, Map2k6, Map3k5, Map3k6, Map4k2, Gck, Map7d2, Mapre2, Marchf1, Mark3, Mast2, Mast3, Matn2, Mbd1, Mbnl2, Mcc, Mcf2l, Mctp2, Mdfic, Mdga1, Me3,
Med26, Med9, Melk, Mertk, Mest, Mfap4, Mfn1, Mfsd2a, Mgam, Mgat4a, Mib1, Mical2, Mical3, Micu1, Mid2, Mideas, Midn, Mief2, Mindy2, Mindy4, Mipep, Mki67, Mkln1, Mkrn2os, Mlec,
Mlph, Mmaa, Mmab, Mmgt1, Mme, Mmp19, Mmp27, Mn1, Mpdz, Mpv17l, Mpzl3, Mrap, Mras, Mreg, Mrpl48, Mrs2, Mrtfa, Mrtfb, Ms4a4a, Ms4a8a, Mtap, Mterf2, Mtfp1, Mtmr10, Mtmr2,
Mtnr1b, Mvk, Mxd4, Mybph, Myh9, Mylk4, Myo1a, Myo1b, Myo1h, Myom2, Myoz3, Myrip, Myzap, Nacc2, Nanos1, Natd1, Nav2, Nbas, Ncf1, Nckap1l, Nckipsd, Ncoa5, Ncor2, Ndrg1, Ndrg3,
Nebl, Nectin1, Nedd4l, Nek10, Nek5, Nes, Net1, Neu2, Nfil3, Nfkbia, Nfkbiz, Nhsl2, Niban1, Niban2, Nid1, Nid2, Nin, Nmb, Nme5, Nmnat1, Arc, Notch1, Notch4, Npas2, Nptx1,
Npy1r, Npy4r, Nr1d2, Nr4a1, Nr4a3, Nrep, Nrg2, Nrip1, Nt5c1a, Nt5e, Nucb2, Nucks1, Nudcd3, Nudt15, Nvl, Nwd1, Oas3, Obsl1, Ogfod1, Opa1, Or4q3, Or51g1, Or5i1, Orai2, Osbpl10,
Osbpl11, Osbpl6, Osmr, Ostm1, Ostn, Otud1, Oxct1, Oxnad1, P2ry1, Pacsin2, Pak1ip1, Pak3, Pank4, Pappa, Pag1, Pappa2, Papss2, Pard6b, Park7, Parp3, Parvb, Patl2, Pawr, Paxip1, Pbk, Pcdh20,
Pclo, Pcnt, Pcnx2, Pcolce, Pcsk1, Pcsk5, Pcsk6, Pcyox1, Pcyt1b, Pde1a, Pde2a, Pde3a, Pde4d, Pde7b, Pdgfd, Pdia6, Pdk1, Pdlim4, Pdp2, Pdxk, Pebp4, Peli1, Peli2, Per1, Per2,
Perm1, Pex5l, Pfkfb4, Pgam2, Pgc, Pgm1, Pgm3, Pgm5, Phc2, Phf24, Phkb, Phkg1, Phlda1, Phtf1, Phtf2, Pi15, Pias1, Pid1, Piga, Pik3c2a, Pilra, Pim3, Pip5k1b, Pitpna, Pitpnc1,
Pkdrej, Pak1, Pkp4, Pla2g4e, Plce1, Pld1, Pld2, Plekha2, Plekhf1, Plekhg1, Plekhg4, Plin4, Plod2, Plpp6, Plxna2, Plxna4, Pmaip1, Pmel, Pmpca, Pola1, Rbp7, Pomgnt2, Postn, Ppara, Ppard,
Ppic, Ppm1l, Ppm1n, Ppp1r13b, Ppp1r13l, Ppp1r3c, Ppp1r7, Ppp2r2a, Ppp3ca, Ppp5c, Prdm1, Prdm12, Prex2, Prickle3, Prkaa2, Prkag2, Prkag3, Prkce, Prkch, Prkd2, Prkg2, Prmt9, Prokr1, Prom1, Proser2,
Prps1, Prr5, Prrg3, Prss23, Psd3, Psen2, Pgf, Ptgfrn, Ptp4a2, Ptpn1, Ptpn2, Ptpn22, Ptpn9, Ptprj, Ptprr, Ptprs, Pttg1ip, Ptx3, Ptx4, Pxn, Qsox1, Rab11fip4, Rab27a, Rab28, Rab30,
Rab39b, Rab3a, Ralgps1, Ramp2, Ramp3, Rapgef2, Rapgef5, Rasal2, Rasgef1b, Rasgrp2, Rassf2, Raver2, Rbfox3, Rbm20, Rbm47, Rcbtb2, Reep3, Reep5, Rell1, Rep15, Resf1, Rest, Retreg1, Rexo5, Rfx1,
Rgs1, Rgs17, Rgs2, Rhbdl3, Rhob, Rhoj, Rhoq, Ric3, Rilp, Rin2, Rin3, Ripk1, Ripk4, Rmdn1, Rnase10, Rnf125, Zfp36, Rnf144b, Rnf169, Rnf222, Rnf32, Ror1, Rorb, Rpa1, Rpap3,
Rpgr, Rpgrip1, Rpgrip1l, Rprml, Rps6ka2, Rps6kc1, Rrm1, Rrp36, Rsad2, Rtcb, Rtl5, Rtl6, Rtn4, Rubcnl, S100a10, S100pbp, S1pr1, Samhd1, Sap18, Sardh, Sash1, Saxo6, Sbf2, Sbk3, Scara5,
Scn1b, Scn2b, Scn3a, Scn4b, Scn7a, Scrn3, Sdc3, Sdc4, Sdha, Sec14l1, Sec22c, Sec23b, Sec24d, Sel1l3, Sema3e, Sema4c, Sema4d, Sema6b, Sema7a, Senp2, Sla, Septin3, Septin9, Serpine1, Serpinf1,
Serpini1, Sesn1, Sesn3, Sestd1, Setd4, Setdb2, Aig1, Sf3a1, Sf3b1, Sfpq, Sfrp1, Sfrp2, Sfxn5, Sgcb, Sgk1, Sgsm2, Sh2b2, Sh2b3, Sh2d3c, Sh2d4b, Sh2d6, Sh3bp2, Sh3bp4, Sh3kbp1, Sh3pxd2b,
Shisa6, Shisal1, Shroom1, Siae, Sik1, Sipa1l1, Sipa1l2, Slc10a6, Slc12a5, Slc13a3, Slc16a14, Slc16a9, Slc1a1, Slc23a3, Slc25a12, Slc25a25, Slc25a33, Slc29a1, Slc2a1, Slc35a4, Slc35e1, Slc35e4, Slc38a3, Slc39a14, Slc41a2,
Slc41a3, Slc43a3, Slc45a3, Slc4a8, Slc52a3, Slc5a12, Slc5a3, Slc6a1, Slc6a4, Slc7a8, Slc9a3, Slc9b2, Slco4a1, Slco4c1, Slco5a1, Slit3, Smap2, Smarca4, Smco1, Smim13, Smim17, Smim3, Smim5, Smoc2, Smyd1,
Smyd3, Snap23, Snrk, Sntg2, Snx1, Snx10, Snx18, Socs7, Sod2, Sorbs3, Xdh, Sorl1, Sox17, Sox4, Sox9, Spag5, Sparcl1, SPATA31F1, Spata31f3, Spata33, Spata6, Sphk1, Sphkap, Spire1, Spo11,
Spock2, Spon1, Spout1, Spsb1, Sptan1, Sptbn1, Sra1, Srgap2, Srgap3, Srpx, Srsf10, Ssc5d, Ssr3, St3gal1, St3gal6, St6galnac2, St8sia6, Stard5, Stc1, Stc2, Steep1, Stim1, Stk32a, Stk32c, Ston1,
Ston2, Strbp, Stx17, Stx18, Stx3, Stxbp4, Sucla2, Sugt1, Sulf1, Sult1a1, Susd1, Susd2, Susd3, Sv2c, Svep1, Sycp2l, Sycp3, Syde2, Syk, Syn3, Synj2, Synm, Syt2, Sytl1, Tacc1,
Taco1, Tagap, Tamalin, Tanc1, Tars3, Tbc1d22a, Tbc1d9, Tbl1xr1, Tbx5, Tcaim, Tceal5, Tceal7, Tcf23, Tcim, Tcn2, Tcp11l2, Tctn2, Tead3, Tecpr2, Tecrl, Tecta, Tent5a, Tent5b, Tes, Tet2,
Tfap2a, Tfcp2l1, Tgfbr3, Tgm2, Tgm3, Tgm4, Thop1, Thrsp, Thsd7a, Thy1, Tiam2, Ticam1, Timp3, Tinagl1, Tiparp, Tirap, Tk2, Tle3, Tle4, Tlr3, Tlr4, Tlr5, Tlr6, Tlr7, Tm6sf1,
Tmc7, Tmcc2, Tmed10, Tmem109, Tmem117, Tmem131l, Tmem178, Tmem178b, Tmem184a, Tmem252, Tmem38a, Tmem61, Tmem72, Tmem87b, Tmie, Tmod1, Tmprss4, Tmtc1, Tmx4, Tnfaip8l1, Tnrc18, Tns3, Togaram1, Tom1l2, Top2a,
Tppp3, Tprn, Tpst2, Trak1, Trappc9, Trib1, Trim10, Trim2, Trim26, Trim35, Trp53inp1, Trpv4, Tsc22d3, Tspan5, Tspan9, Ttc12, Ttc21a, Ttc21b, Ttc9, Ttll1, Ttpal, Ttyh1, Tubb2a, Tubgcp2, Txnrd3,
Ube2n, Ube2o, Ube2t, Ube3b, Ubxn10, Ubxn7, Ucn, Ucp2, Ucp3, Ugdh, Unc13d, Unkl, Uqcc1, Usp2, Usp4, Usp49, Usp54, Utp6, Uvrag, Vav3, Vcam1, Vcan, Vdac1, Vdr, Vipr1,
Vipr2, Vopp1, Vps13a, Vsig2, Vstm4, Vwa3a, Vwa7, Vwce, Vwf, Wars2, Wasf2, Wasf3, Wbp1l, Wdfy2, Wdr35, Wdr37, Wee1, Wfs1, Wipf3, Wipi1, Wwox, Xirp1, Xirp2, Rad51, Xrcc5,
Xrra1, Xylt1, Yipf7, Ywhaz, Zbtb16, Zbtb21, Zc3h10, Zc3h12a, Zc3h6, Zdhhc1, Zdhhc15, Zdhhc23, Zfand4, Zfat, Zfp142, Zfp185, Zfp410, Zfp592, Zfp641, Zfp696, Zfp697, Zfp704, Zmat1, Zmat3, Zmpste24,
ZNF189, ZNF623, Znfx1, Zxdc

Down-regulated or lower (837):
Tspan2, Rcl1, Pla2g7, Emp3, Nmt2, Trpc3, Sox18, Pax7, Fzd2, Snx21, Flt3l, Ppp1r15a, Dusp4, Olfml1, Lasp1, Sub1, St6galnac5, Cep85, Gprin3, Efna1, Ss18l1, Ctdsp2, Jag1, Igip, Smad6,
Eda, Gsr, Myo1f, Ptgfr, Chfr, Pnpla8, Tspan15, Utp11, Itpkb, Bhlhe41, Trim54, Pfkfb3, Il16, Klf3, Stac, Ccdc69, Icam2, Telo2, Cldn1, Orm1, Nrarp, Nr1d1, Tap2, Pmepa1, Neto2,
Ifnar2, Nmi, Zfand3, Bpnt1, Myct1, Hid1, Myf6, Pusl1, Repin1, Ddit3, Ca14, Adcy4, Phldb2, Zfp827, ZNF358, Itgb4, Maz, Sema4a, Eqtn, Cbr3, Tmem39b, Loxl1, Slc39a5, Wdr44, Htra3,
Nsun2, Fam8a1, Tnrc18, Kcnj2, Pgd, Zbed4, Actn3, Tpx2, Tmem129, Micall2, Spaca6, Metrnl, S1pr2, Slc20a1, Nfam1, Heca, Pcnx1, Zfp637, Fam117a, Rab7, Krt36, Hoxb3, Tlcd5, Exph5, Akap5,
Hacd4, Runx1t1, Prkacb, Pdgfra, Gucy1b1, Kank2, Metap2, B3galt2, Rel, Hes1, Galr2, Map3k11, Cit, Hlf, Nectin2, Adam33, Slc38a4, Ampd2, Plekho2, Cfap97d1, Sting1, Slc25a23, Nxpe2, Wnt10b, Pip5k1a,
Ldlrap1, Mfsd12, Nedd4, Rab12, Nos2, Tcf15, Runx1, Arhgap28, Cpeb2, Ginm1, Nhs, Siah2, Ptpre, ZNF395, Glra3, Cavin2, Zbtb14, Lcp1, Mllt10, Cebpa, Srsf1, Ddr2, Serinc3, ZNF7, Zeb2,
Limd1, Eno2, Snph, Rnf6, Ahnak2, Irf2bpl, Slco2b1, Dock11, Cdc42se1, Lsp1, Fgfrl1, Nup153, Dcaf5, Rictor, Pard3, Tekt1, Ptger4, C1qtnf7, Slc35g1, Rasgef1a, Bmpr1b, Kirrel2, Wls, Rffl, Ptgir,
Atxn1l, Rsf1, Ccr2, Usp38, Palm, Zfp513, Herc3, Bnip3l, Ypel4, Nt5c3, Kif26a, Ddah2, Vwa1, Gng8, Eng, Zfp750, Parp14, Cyp19a1, Ccdc8, Foxk1, Ly6g6d, Stab2, Notch3, Bhlhe40, Flcn,
Spred2, E2f4, Art1, Plin1, Atp1b4, Adgrl2, Ppp1r3b, Eif4ebp2, Ctdp1, Pla2g4a, Golm1, Trim21, Cdc25b, Mstn, Spata13, Ets1, Aldh1a3, Fgd4, KIAA0408, Eif4e2, Klf10, Dennd2d, Vangl2, Gata3, Actr3,
Dlc1, Plau, Edf1, Rxylt1, Oaf, Bcl2l11, Dusp2, Pamr1, Tshz1, Yaf2, Ptafr, Oser1, Timeless, Dab2, Toe1, Prdm4, Fermt2, Nemp2, Cers4, Cenpo, Fabp5, Prkcg, Ccl24, Alox5, Lrrc59,
Pabpn1, Hoxc9, Cnot12, Slc40a1, Sox7, Epb41l3, Rap2a, Pdgfb, Slc15a4, Tbx21, Ushbp1, Ephx3, Capg, Zdhhc16, Lrrn4cl, Ankrd27, Rgl1, Pcdh18, Atmin, Fmnl3, Nod2, Tpst1, Dok4, Bcl3, Pou3f1,
Ppp4r2, Foxs1, Lmo4, Ythdf1, Rorc, Bend3, Ube2g1, Grem2, Lysmd1, Cd200, Mylip, Zfta, Plekha6, Retreg2, Nrbf2, Kcnj8, Gbe1, Asb14, Gxylt2, Cd300lb, Slc12a7, Mb21d2, Cldn9, Prrg1, Gimap1,
Hcar1, Tfdp2, Msl1, Porcn, Vegfd, Chd4, Sirpa, Apod, Cdkn2c, Ap1ar, Ltb, Samd10, Rnf139, Exosc3, Ccdc50, Adamts7, Ptch1, Kcnf1, Bmp2k, Afap1l2, Morc3, Arhgef15, Rab3il1, Ski, Iffo2,
Lratd2, Zbtb4, Ccnk, Myocos, Pip4p1, Wnt5a, Plekho1, Sobp, Uba2, Spns2, Chkb, Cdk4, Chac1, Rnase13, Ddit4l, Veph1, Apbb2, Tmem44, Sp100, Hexim2, Btnl2, Atf1, Mlf1, Spred3, ZNF180,
Hhex, Nkx3-1, Specc1, Rabgef1, Cactin, Casp7, F11r, Erg, Pcolce2, Hoxb6, Clec14a, Cpeb4, C1qtnf2, Eeig1, Snx30, Klhl5, Rnf126, Rnf145, Cdk8, Rcor3, Phospho1, Tbx6, Ap5m1, Nxpe4, Spryd7,
Fxyd1, Smarcd3, Sertad4, Ttll7, Marcksl1, Rasgrf2, Cdh15, Mmrn2, Stard9, Dusp10, Rem1, Srf, Caskin2, Elk3, Esco1, Tlr2, Gnl3, Vps37a, Kctd11, Traf2, Itpripl2, Tanc2, Pdgfa, Inhbb, SLX1A,
Rab2a, Fn3krp, Vamp5, Ubxn6, Acvr2b, Rhbdf2, Tnf, Smad7, Aspscr1, Pik3cb, Herpud2, Ccnyl1, Fez1, Ebf4, Lbx1, Zfp219, Mrgprf, Syt7, Zfp3, Slc25a36, Stat5b, Ca8, Pdlim7, Phf7, Hey1,
Ddi2, Mtss2, Rc3h1, Aif1l, Hoxc11, Six1, Rbm34, Frmpd2, Lrrn1, Anxa7, Arhgap35, Rad23b, Tma16, Tbc1d2, Ebf2, Taf9b, Ccnd2, Samd1, Cebpg, Sntb1, Slc16a10, Mbd2, Stk26, Cdc42ep1, Tek,
Lrrc55, Nrp1, Loxl4, Bcl6b, Dpysl2, Inka2, Anpep, Trp53, Ap4e1, Smurf2, Dchs1, Ctxn3, Rhebl1, Radil, Golph3, Exd2, Afap1, Pdpn, Bid, Slc18a1, Mov10, Sox10, Ubald2, Bdnf, Phf23,
Ccn5, Lsm14a, Rtl3, Heyl, Tgif1, Eps15, She, Exoc3l2, Kctd20, Fth1, Dennd2c, Usf3, Zfp36l2, Tslp, Psmd8, Ptch2, Acsl4, Napb, Bbc3, Vps72, Phf1, Gclc, Tmem38b, Tm4sf1, Nrros,
Trir, Pura, Twist1, Mindy1, Dmrt2, Hic1, Sgip1, Vasp, Mrln, Six4, Afdn, Cldn5, Ecscr, Mak16, Tor1aip2, Sacm1l, Akirin1, Wscd1, Lrrc32, Npnt, Has3, Samd5, Trim65, Prcd, Wwtr1,
Triobp, Tcf3, C2cd2, Sike1, Aacs, Slc50a1, Epor, Cdon, Slc2a3, Scara3, Kirrel1, Cyp26b1, Ccrl2, Irx3, Coro6, Rps6ka6, Meox2, Slc12a2, Arhgap18, Ltbr, Tifa, Ppat, Gimap4, Pik3c2b, Septin4,
Atp2c1, Fut7, Clcn5, Vgll3, Rcbtb1, Tead4, Podxl, Zfp608, Prrx1, Rdh5, Slc6a9, Mmp28, Cd63, Vldlr, B3galt4, Gja5, Vgll4, Rrad, Pou6f2, Dll1, Hook1, Smtnl2, Xtbd1, Tnk2, Vtn,
Adamts10, Pde4b, Cav2, C3ar1, Gpx3, Ddr1, Cygb, Vsir, Phc1, Plxdc1, Sema6d, Adarb2, Crlf2, Ppp1r16b, Fzd7, Cd180, Nrp2, Tecr, Gtf2ird2, Asb5, Glis2, Bcl11b, Cxxc5, Lhfpl2, Optn,
Nckap5l, Zmat4, ZNF566, Tmem100, Trim13, Ptges, Ncoa1, Chd2, Eif4ebp1, Tppp2, Fhl3, Cyth4, Tnfrsf18, Evi2a, Pygo2, Meox1, Tmem140, Ptpro, Fam135a, Tmem88, Snx2, Thbs2, Mfng, Pdcl3, KIAA1755,
Ctsc, Atf4, Cd83, Pld5, Bahcc1, Foxd3, Adrb3, Txnrd1, Dicer1, Ric1, Mmp11, Nav1, Il33, Trpm4, G0s2, Rassf9, Rassf10, Dact3, ZNF280B, Trim8, Fli1, Ajuba, Gtf3a, Nab2, Ehd2,
Unc5b, Dnm1, Cd93, Myod1, Prkab1, Gcc1, Sin3a, Naa40, Reps1, Tcirg1, Egfl7, Abhd4, Haus4, Slc29a2, Slc6a6, Ptpn6, Ubac2, Msr1, Zwint, Tnfrsf8, Stard7, Art5, Grk5, Adam19, Fam20a,
Fam50a, Fgf7, Igfn1, Tal1, Clip2, Cdkal1, Vcf1, Ier5l, Stk40, Pik3ap1, Fbxo9, Patz1, Aqp7, Chst1, Arhgef2, Kctd7, Cd274, Arhgap22, Stum, Zbtb7b, Ube2d1, Stt3b, Fam167a, H1f0, Trib2,
Slx4, Clock, Gatad2a, Axin1, Arhgap29, Insig1, Ago1, Ptprf, Bmi1, Ypel2, Tmem127, Sipa1, Dmtn, Igflr1, Egln3, Fscn1, St8sia4, Myo6, Dyrk2, Tnfaip3, Ngf, Card10, Calhm5, Fam111a, Usp21,
Mxra7, Cdc42ep3, Ffar2, Slc10a3, Dll4, Gpr176, Gas1, Gask1b, Kif5b, Ralgds, Anks3, Zfp467, Exosc1, Aplnr, Hnrnpu, Cyb561d1, Gjb2, Slc8b1, Gorab, Fbxo32, Arid1a, Hsd17b7, Cbx8, Lima1, Plekhd1,
Eda2r, Arrdc4, Adamts1, Fmnl1, Traf7, Map3k1, Ifit2, Dtna, Phactr1, Amigo1, Odad4, Lhx6, Neurl3, Mettl27, Cdkn1b, Inca1, Cysltr1, Ogt, Arhgef25, Stat5a, Kdr, Zbtb38, Tmc8, Inmt, Hexim1,
Dgkz, Ddx17, Pla2g15, Tars1, Plcd3, Dipk1a, Ptpn12, Il10rb, Arid3b, Lyl1, Pkn3, Rarg, Radx, Asap3, Ybx3, Tfg, Plk2, Pim1, Tulp3, Fiz1, Chp2, Bmpr1a, Cd248, Cry1, Chek2,
Irf1, Foxn2, Rtp3, Zfp639, Amotl1, Fibin, Ahr, Prr12, SERF1B, Kcmf1, Celf1, Slc35f5, Nuak1, Ephb4, Cys1, Fam171b, Nfatc4, Dedd2, Syne1, Tnfsf10, Ppp1r14b, Aldh3b1, Pabir1, Hrh2, Noc3l,
Zfp346, Pcdh12, Mmd, Trarg1, Acvr2a, Gas7, Pax3, Pik3r2, Stard4, Eml3, Zfc3h1, Map3k14
